Gene list: CPC002 HCC515 6H-camptothecin-10.0
Species: Homo sapiens
Database: Enrichr library LINCS L1000 Chem Pert
Set type: genes differentially expressed after treatment with a drug or compound
Resource: https://clue.io/

Up-regulated or higher (84):
IGFBP1, NR2F6, TBC1D1, NPM1, DNAJC6, VPS26C, GNAI3, UBE2C, AAGAB, IREB2, NEU2, IFT81, SCYL3, ADAMTS8, WWOX, IFI44L, ITM2B, PHC1, APOBEC3G, DOCK6, ITGB3, KIF18B, APMAP, HLA-DRA, EMILIN1,
ATG9A, NRP1, NPRL3, EDA, ASB4, ATOSB, ACOX1, LCN2, EI24, AURKA, SHTN1, KIF1B, GTF2E2, ADRA1A, UTP14A, PYY, GAPDH, PMP22, HSPH1, FN1, CNOT8, KIRREL1, CDC14A, ARHGAP11A, PNLIPRP2,
IL16, ENPP1, NOTCH2, CREB3L1, ABHD2, KCNJ1, RARB, TG, HEBP1, HLF, ST3GAL6, TMEM230, DICER1, DDX31, DPT, EID1, KRT4, ITGA10, CASP1, IGHM, CNOT3, IFNA2, PTGDR, EPS8, HLTF,
NOS2, PMPCA, CDC14B, NPBWR2, NVL, PTPRF, APOE, IGF2R, APEH

Down-regulated or lower (41):
ADAM22, AHSP, AMDHD2, ANKRD10, ANXA5, AOAH, ATP6V1D, C2, C2CD2, CALU, CBR3, CCNT2, CDC25B, CLINT1, CNIH1, CRCT1, DHRS2, EVL, FAXDC2, FDFT1, FKBP8, GALE, GPR137, GPR37L1, JADE2,
KAT6A, MAP2K5, MCUB, MTCL1, NUP93, PCM1, RAC2, SATB1, SINHCAF, TFDP1, UFM1, WASHC5, ZNHIT1, ZPBP, ZRSR2, ZSCAN12
